# BRD-K64800655_PHA-793887_MCF7_3_h_1.11_um

Organism: Homo sapiens
Source: Harmonizome dataset LINCS L1000 CMAP Signatures of Differentially Expressed Genes for Small Molecules
Set type: small molecule perturbation
Association: gene-small molecule associations by differential expression of gene following small molecule perturbation
Measurement: gene expression by L1000 assay

Increased expression (39):
1060P11.3 ALOX5AP CDH11 COMP CPT1A CSGALNACT2 CXCL8 DCN DSP EDNRA EPCAM FCHO1 FKBP1A FLRT2 INHBA ISYNA1 KCTD12 LCN2 LGALS1 LGR5 MLF1 NCF2 NEFH NLGN4X NPTX2
OLFM4 QPCT RAB40B RAC2 SFN SFRP4 SOX9 STEAP1 TSPAN8 TTC3 TUBA1A TUSC3 TWIST1 VIM

Decreased expression (26):
- AURKA (aurora kinase A)
- BRCA1 (BRCA1 DNA repair associated)
- CA12 (carbonic anhydrase 12)
- CCNA2 (cyclin A2)
- CCNE2 (cyclin E2)
- CCNF (cyclin F)
- CD200 (CD200 molecule)
- CDC25A (cell division cycle 25A)
- CITED2 (Cbp/p300 interacting transactivator with ED-rich tail 2)
- CXCL13 (C-X-C motif chemokine ligand 13)
- DUSP5 (dual specificity phosphatase 5)
- EIF5 (eukaryotic translation initiation factor 5)
- FCGBP (Fc gamma binding protein)
- FKBP11 (FKBP prolyl isomerase 11)
- HPGD (15-hydroxyprostaglandin dehydrogenase)
- JADE2 (jade family PHD finger 2)
- KANK1 (KN motif and ankyrin repeat domains 1)
- NRCAM (neuronal cell adhesion molecule)
- QKI (QKI, KH domain containing RNA binding)
- SLC5A3 (solute carrier family 5 member 3)
- SMAD3 (SMAD family member 3)
- SPP1 (secreted phosphoprotein 1)
- STC2 (stanniocalcin 2)
- TFAP2C (transcription factor AP-2 gamma)
- TFPI (tissue factor pathway inhibitor)
- TIMM9 (translocase of inner mitochondrial membrane 9)
